Sivelestat (sodium tetrahydrate)_SW48
Homo sapiens, Harmonizome dataset Tahoe Therapeutics Tahoe 100M Perturbation Atlas

Sivelestat (sodium tetrahydrate) perturbation in SW48 cell line (Tahoe Therapeutics)

Set type: drug perturbation
Association: gene-drug perturbation associations by differential expression of gene following drug perturbation
Measurement: gene expression by RNA-seq

Increased expression (100):
HSPA5 CD36 CD55 MGAT5 GAPDH RAD51B PTMA EZR IER3 GPRC5A LDHA HSP90B1 HILPDA SCD PARD3 ESYT2 FHIT SLC2A1 PDLIM5 ANXA2 ACTN4 EEF2 OXR1 NR4A1 SYNE2
AGAP1 TANC1 SERINC5 OSBPL3 MYO5B GNPDA1 RERE FNDC3B DENND1A SQSTM1 GDF15 FTH1 RCOR1 PPP2R2A FMNL2 STRN3 TCF7L2 RREB1 WDR43 CUX1 ECT2 USP3 HSPD1 GNAT3 MSI2
CTDSPL FRAS1 TMSB10 OSBPL10 EIF3E IMMP2L CTBP2 SBF2 YWHAE AHNAK LRPPRC SEMA3B ARIH1 NT5DC3 BIRC6 MARK3 CANX APP ENO1 HDAC2 ANKRD17 PHLDA1 HSPA9 GLG1 NDRG1
DIP2C KITLG PCBP2 RUNX2 PPFIBP1 COG5 TBL1XR1 KPNB1 TAF1D ARF1 WAC IGFBP3 TRIO LGALS3 IARS1 MDM2 DYRK1A EPHA2 GARS1 OGA SLC7A1 NPR2 HIBADH STT3B OXSR1

Decreased expression (100):
- ITGA2 (integrin subunit alpha 2)
- AREG (amphiregulin)
- LAMC2 (laminin subunit gamma 2)
- RPS12 (ribosomal protein S12)
- RPS3 (ribosomal protein S3)
- PLAUR (plasminogen activator, urokinase receptor)
- ITPKC (inositol-trisphosphate 3-kinase C)
- RPS2 (ribosomal protein S2)
- FLOT1 (flotillin 1)
- RPL37A (ribosomal protein L37a)
- PDE4B (phosphodiesterase 4B)
- FERMT1 (FERM domain containing kindlin 1)
- HSP90AB1 (heat shock protein 90 alpha family class B member 1)
- SERPINB1 (serpin family B member 1)
- LOC102724023 (glutamine amidotransferase class 1 domain containing 3B)
- RPL17-C18orf32 (RPL17-C18orf32 readthrough)
- BIRC3 (baculoviral IAP repeat containing 3)
- RPL26 (ribosomal protein L26)
- RPLP2 (ribosomal protein lateral stalk subunit P2)
- EREG (epiregulin)
- HSPA8 (heat shock protein family A (Hsp70) member 8)
- RBM25 (RNA binding motif protein 25)
- NUP50 (nucleoporin 50)
- MKI67 (marker of proliferation Ki-67)
- RPL12 (ribosomal protein L12)
- RPS6 (ribosomal protein S6)
- CPOX (coproporphyrinogen oxidase)
- NCEH1 (neutral cholesterol ester hydrolase 1)
- RPL9 (ribosomal protein L9)
- NPM1 (nucleophosmin 1)
- RPS8 (ribosomal protein S8)
- MACF1 (microtubule actin crosslinking factor 1)
- GOLGA4 (golgin A4)
- RPS17 (ribosomal protein S17)
- EIF4A2 (eukaryotic translation initiation factor 4A2)
- ITPRID2 (ITPR interacting domain containing 2)
- SET (SET nuclear proto-oncogene)
- PRRC2C (proline rich coiled-coil 2C)
- ATXN1 (ataxin 1)
- RPS19 (ribosomal protein S19)
- KTN1 (kinectin 1)
- LAMA4 (laminin subunit alpha 4)
- RPL21 (ribosomal protein L21)
- FHL2 (four and a half LIM domains 2)
- DNAJC5 (DnaJ heat shock protein family (Hsp40) member C5)
- MAN1A1 (mannosidase alpha class 1A member 1)
- LMO7 (LIM domain 7)
- SEPTIN9 (septin 9)
- YAP1 (Yes1 associated transcriptional regulator)
- NKTR (natural killer cell triggering receptor)
- HIVEP2 (HIVEP zinc finger 2)
- RPL36A (ribosomal protein L36a)
- RPL7A (ribosomal protein L7a)
- CENPF (centromere protein F)
- SNX9 (sorting nexin 9)
- RPL18 (ribosomal protein L18)
- PARD6B (par-6 family cell polarity regulator beta)
- EGR1 (early growth response 1)
- DSCAM (DS cell adhesion molecule)
- RPL27 (ribosomal protein L27)
- SETD5 (SET domain containing 5)
- SRSF11 (serine and arginine rich splicing factor 11)
- AKAP9 (A-kinase anchoring protein 9)
- SGMS2 (sphingomyelin synthase 2)
- RPL7 (ribosomal protein L7)
- SLTM (SAFB like transcription modulator)
- KLF6 (KLF transcription factor 6)
- EIF1 (eukaryotic translation initiation factor 1)
- MT2A (metallothionein 2A)
- RPL11 (ribosomal protein L11)
- FZR1 (fizzy and cell division cycle 20 related 1)
- RPL5 (ribosomal protein L5)
- ZFP36 (ZFP36 zinc finger CCCH-type)
- CLU (clusterin)
- TOP2A (DNA topoisomerase II alpha)
- CDCP1 (CUB domain containing protein 1)
- HMGA1 (high mobility group AT-hook 1)
- BRD2 (bromodomain containing 2)
- PNISR (PNN interacting serine and arginine rich protein)
- NFKBIA (NFKB inhibitor alpha)
- YWHAZ (tyrosine 3-monooxygenase/tryptophan 5-monooxygenase activation protein zeta)
- ITGB1 (integrin subunit beta 1)
- ARL6IP1 (ARL6 interacting reticulophagy regulator 1)
- KLK10 (kallikrein related peptidase 10)
- MIDN (midnolin)
- COX5A (cytochrome c oxidase subunit 5A)
- MAPK8 (mitogen-activated protein kinase 8)
- LIMA1 (LIM domain and actin binding 1)
- DOCK5 (dedicator of cytokinesis 5)
- POM121C (POM121 transmembrane nucleoporin C)
- ARL15 (ARF like GTPase 15)
- H1-4 (H1.4 linker histone, cluster member)
- ITFG1 (integrin alpha FG-GAP repeat containing 1)
- EPCAM (epithelial cell adhesion molecule)
- ACTG1 (actin gamma 1)
- COX6C (cytochrome c oxidase subunit 6C)
- UBXN4 (UBX domain protein 4)
- SLC25A3 (solute carrier family 25 member 3)
- RNASEH2A (ribonuclease H2 subunit A)
- NABP1 (nucleic acid binding protein 1)
